Organism: Homo sapiens
Source: Enrichr library LINCS L1000 Chem Pert
Set type: genes differentially expressed after treatment with a drug or compound
Resource: https://clue.io/

Up-regulated or higher (56):
AP1S1, AKR1C3, ENC1, GNL3L, WASHC3, HAVCR1, HECW1, PTHLH, STXBP1, DTNA, FOXM1, DDB2, F3, CCP110, SUGCT, FGFR2, NR0B1, CD74, HRC, ID2, IGF2BP2, IDH3A, GAA, RBCK1, P2RY14,
PCLAF, IDUA, FAM234B, URI1, CA3, NTRK2, IL16, ANP32A, ICAM1, ITGBL1, ELAVL2, IGFBP1, ATP2A3, CRTAP, ALOX5AP, ARL4A, DCAF11, ARID5B, ELAC2, DDB1, KCND2, P2RY2, CCDC177, APOE, APOA1,
NR0B2, NAP1L1, FAM182B, LOX, ARHGAP28, ART3

Down-regulated or lower (114):
- ADK (adenosine kinase)
- IL6ST (interleukin 6 cytokine family signal transducer)
- HLA-DRA (major histocompatibility complex, class II, DR alpha)
- MTMR7 (myotubularin related protein 7)
- MELK (maternal embryonic leucine zipper kinase)
- EPAS1 (endothelial PAS domain protein 1)
- H2BC8 (H2B clustered histone 8)
- KNG1 (kininogen 1)
- PGRMC1 (progesterone receptor membrane component 1)
- ANKRD12 (ankyrin repeat domain 12)
- ANXA11 (annexin A11)
- NPRL2 (NPR2 like, GATOR1 complex subunit)
- APOBR (apolipoprotein B receptor)
- GYG2 (glycogenin 2)
- RETREG2 (reticulophagy regulator family member 2)
- DSN1 (DSN1 component of MIS12 kinetochore complex)
- ADCY2 (adenylate cyclase 2)
- ALDH4A1 (aldehyde dehydrogenase 4 family member A1)
- PLK1 (polo like kinase 1)
- ZNF586 (zinc finger protein 586)
- AMPD2 (adenosine monophosphate deaminase 2)
- PHGDH (phosphoglycerate dehydrogenase)
- BCLAF1 (BCL2 associated transcription factor 1)
- AKAP13 (A-kinase anchoring protein 13)
- AMPD1 (adenosine monophosphate deaminase 1)
- AMDHD2 (amidohydrolase domain containing 2)
- PHKG2 (phosphorylase kinase catalytic subunit gamma 2)
- APPBP2 (amyloid beta precursor protein binding protein 2)
- IGHM (immunoglobulin heavy constant mu)
- HSPH1 (heat shock protein family H (Hsp110) member 1)
- CDC14B (cell division cycle 14B)
- ATP2C1 (ATPase secretory pathway Ca2+ transporting 1)
- ALPG (alkaline phosphatase, germ cell)
- NRG1 (neuregulin 1)
- RITA1 (RBPJ interacting and tubulin associated 1)
- LYRM1 (LYR motif containing 1)
- DKFZP434A062 (uncharacterized LOC26102)
- DICER1 (dicer 1, ribonuclease III)
- BIRC3 (baculoviral IAP repeat containing 3)
- MAP2K4 (mitogen-activated protein kinase kinase 4)
- CENPC (centromere protein C)
- ALDOA (aldolase, fructose-bisphosphate A)
- BCAT1 (branched chain amino acid transaminase 1)
- TIAM1 (TIAM Rac1 associated GEF 1)
- APMAP (adipocyte plasma membrane associated protein)
- CNPY2 (canopy FGF signaling regulator 2)
- PPIA (peptidylprolyl isomerase A)
- ALMS1 (ALMS1 centrosome and basal body associated protein)
- CYLD (CYLD lysine 63 deubiquitinase)
- BSPRY (B-box and SPRY domain containing)
- ATF7IP (activating transcription factor 7 interacting protein)
- EN1 (engrailed homeobox 1)
- EIF1AX (eukaryotic translation initiation factor 1A X-linked)
- BDH2 (3-hydroxybutyrate dehydrogenase 2)
- ALPK3 (alpha kinase 3)
- CACNB1 (calcium voltage-gated channel auxiliary subunit beta 1)
- APOC1 (apolipoprotein C1)
- CDKN2D (cyclin dependent kinase inhibitor 2D)
- ENPP1 (ectonucleotide pyrophosphatase/phosphodiesterase 1)
- GNAQ (G protein subunit alpha q)
- CREB1 (cAMP responsive element binding protein 1)
- CLEC1B (C-type lectin domain family 1 member B)
- AMZ2 (archaelysin family metallopeptidase 2)
- CCL5 (C-C motif chemokine ligand 5)
- RALB (RAS like proto-oncogene B)
- DGKD (diacylglycerol kinase delta)
- AGK (acylglycerol kinase)
- CALM1 (calmodulin 1)
- KLHL21 (kelch like family member 21)
- CDC42 (cell division cycle 42)
- MSH6 (mutS homolog 6)
- EPHA3 (EPH receptor A3)
- COPS8 (COP9 signalosome subunit 8)
- CUL9 (cullin 9)
- PRR5 (proline rich 5)
- CD81 (CD81 molecule)
- ITGA8 (integrin subunit alpha 8)
- AKT1 (AKT serine/threonine kinase 1)
- EFCAB11 (EF-hand calcium binding domain 11)
- SNHG20 (small nucleolar RNA host gene 20)
- PPIG (peptidylprolyl isomerase G)
- HES1 (hes family bHLH transcription factor 1)
- ALDH9A1 (aldehyde dehydrogenase 9 family member A1)
- CARMIL1 (capping protein regulator and myosin 1 linker 1)
- TMEM230 (transmembrane protein 230)
- GPX3 (glutathione peroxidase 3)
- SNTB2 (syntrophin beta 2)
- PPP1R17 (protein phosphatase 1 regulatory subunit 17)
- IL4R (interleukin 4 receptor)
- HNRNPH2 (heterogeneous nuclear ribonucleoprotein H2)
- EHMT1 (euchromatic histone lysine methyltransferase 1)
- ALDH7A1 (aldehyde dehydrogenase 7 family member A1)
- GABRR2 (gamma-aminobutyric acid type A receptor subunit rho2)
- AURKA (aurora kinase A)
- PRKCI (protein kinase C iota)
- ARHGEF6 (Rac/Cdc42 guanine nucleotide exchange factor 6)
- ARHGAP35 (Rho GTPase activating protein 35)
- HFE (homeostatic iron regulator)
- CAPRIN1 (cell cycle associated protein 1)
- SEC61A2 (SEC61 translocon subunit alpha 2)
- GOLGA2 (golgin A2)
- CDH4 (cadherin 4)
- DRAM1 (DNA damage regulated autophagy modulator 1)
- ADM (adrenomedullin)
- MYO10 (myosin X)
- FMO2 (flavin containing dimethylaniline monoxygenase 2)
- FOXF1 (forkhead box F1)
- AK2 (adenylate kinase 2)
- CCDC144A (coiled-coil domain containing 144A)
- C5 (complement C5)
- PPP4C (protein phosphatase 4 catalytic subunit)
- HOXB8 (homeobox B8)
- ADAMTS2 (ADAM metallopeptidase with thrombospondin type 1 motif 2)
- EML3 (EMAP like 3)

Set: CPC004 A375 6H-sb 218078-10.0
